Set: CPC020 A375 6H-BRD-K67977190-10.0
Species: Homo sapiens
Database: Enrichr library LINCS L1000 Chem Pert
Set type: genes differentially expressed after treatment with a drug or compound
Resource: https://clue.io/

Up-regulated or higher (13):
- TBC1D1 (TBC1 domain family member 1)
- SLC27A3 (solute carrier family 27 member 3)
- DLEC1 (DLEC1 cilia and flagella associated protein)
- ALOX5AP (arachidonate 5-lipoxygenase activating protein)
- EYA2 (EYA transcriptional coactivator and phosphatase 2)
- LOX (lysyl oxidase)
- SRCAP (Snf2 related CREBBP activator protein)
- PPFIBP2 (PPFIB scaffold protein 2)
- LOC100506162
- DNMT1 (DNA methyltransferase 1)
- TP53BP2 (tumor protein p53 binding protein 2)
- BTF3P11 (basic transcription factor 3 pseudogene 11)
- JMJD7 (jumonji domain containing 7)

Down-regulated or lower (9):
ADGRB3 AHNAK BLNK BLOC1S1 CCL19 DNAI2 DSN1 HESX1 LST1
